Organism: Homo sapiens
Source: Enrichr library LINCS L1000 Chem Pert
Set type: genes differentially expressed after treatment with a drug or compound
Resource: https://clue.io/

Up-regulated or higher (70):
- ABCC4 (ATP binding cassette subfamily C member 4 (PEL blood group))
- AKAP12 (A-kinase anchoring protein 12)
- AQP3 (aquaporin 3 (Gill blood group))
- ATF4 (activating transcription factor 4)
- AURKA (aurora kinase A)
- BIRC3 (baculoviral IAP repeat containing 3)
- BTG3 (BTG anti-proliferation factor 3)
- C1S (complement C1s)
- C7 (complement C7)
- CAPN3 (calpain 3)
- CCL20 (C-C motif chemokine ligand 20)
- CD34 (CD34 molecule)
- CD99 (CD99 molecule (Xg blood group))
- CHI3L1 (chitinase 3 like 1)
- CHI3L2 (chitinase 3 like 2)
- CLC (Charcot-Leyden crystal galectin)
- CPE (carboxypeptidase E)
- CSTA (cystatin A)
- CXCL8 (C-X-C motif chemokine ligand 8)
- DDIT4 (DNA damage inducible transcript 4)
- F2RL1 (F2R like trypsin receptor 1)
- FAS (Fas cell surface death receptor)
- FOS (Fos proto-oncogene, AP-1 transcription factor subunit)
- FST (follistatin)
- FXYD3 (FXYD domain containing ion transport regulator 3)
- GBP1 (guanylate binding protein 1)
- GPX3 (glutathione peroxidase 3)
- GUCY1A1 (guanylate cyclase 1 soluble subunit alpha 1)
- GUCY1B1 (guanylate cyclase 1 soluble subunit beta 1)
- GYPC (glycophorin C (Gerbich blood group))
- HOPX (HOP homeobox)
- ICAM1 (intercellular adhesion molecule 1)
- IER5 (immediate early response 5)
- IGF1R (insulin like growth factor 1 receptor)
- ITM2A (integral membrane protein 2A)
- JUNB (JunB proto-oncogene, AP-1 transcription factor subunit)
- LCN2 (lipocalin 2)
- MAFF (MAF bZIP transcription factor F)
- MAST4 (microtubule associated serine/threonine kinase family member 4)
- MEF2C (myocyte enhancer factor 2C)
- MICB (MHC class I polypeptide-related sequence B)
- MSLN (mesothelin)
- NFKBIA (NFKB inhibitor alpha)
- NPR3 (natriuretic peptide receptor 3)
- NUPR1 (nuclear protein 1, transcriptional regulator)
- PDE1A (phosphodiesterase 1A)
- PHGDH (phosphoglycerate dehydrogenase)
- PLA2G2A (phospholipase A2 group IIA)
- PLAGL1 (PLAG1 like zinc finger 1)
- PRKCQ (protein kinase C theta)
- PSAT1 (phosphoserine aminotransferase 1)
- PTGS1 (prostaglandin-endoperoxide synthase 1)
- RCN1 (reticulocalbin 1)
- RIPK2 (receptor interacting serine/threonine kinase 2)
- S100P (S100 calcium binding protein P)
- SFRP1 (secreted frizzled related protein 1)
- SLC25A14 (solute carrier family 25 member 14)
- SLC4A4 (solute carrier family 4 member 4)
- SLC7A11 (solute carrier family 7 member 11)
- SLPI (secretory leukocyte peptidase inhibitor)
- SOD2 (superoxide dismutase 2)
- SPARC (secreted protein acidic and cysteine rich)
- STC2 (stanniocalcin 2)
- TESC (tescalcin)
- TFPI2 (tissue factor pathway inhibitor 2)
- THBS1 (thrombospondin 1)
- TNFAIP3 (TNF alpha induced protein 3)
- TNFSF4 (TNF superfamily member 4)
- WT1 (WT1 transcription factor)
- ZNF274 (zinc finger protein 274)

Down-regulated or lower (46):
- RPA3 (replication protein A3)
- PDE4A (phosphodiesterase 4A)
- MAGEA3 (MAGE family member A3)
- KRT19 (keratin 19)
- CEP15 (centrosomal protein 15)
- SEMA4C (semaphorin 4C)
- UCP2 (uncoupling protein 2)
- SLC1A1 (solute carrier family 1 member 1)
- TTC39A (tetratricopeptide repeat domain 39A)
- PLAAT3 (phospholipase A and acyltransferase 3)
- SLC5A3 (solute carrier family 5 member 3)
- PLAC8 (placenta associated 8)
- DCLK1 (doublecortin like kinase 1)
- CD53 (CD53 molecule)
- ACAA2 (acetyl-CoA acyltransferase 2)
- PBX1 (PBX homeobox 1)
- CLU (clusterin)
- EFHD1 (EF-hand domain family member D1)
- CD24 (CD24 molecule)
- SDC1 (syndecan 1)
- ARL4A (ARF like GTPase 4A)
- CRYBG1 (crystallin beta-gamma domain containing 1)
- CERS6 (ceramide synthase 6)
- MAGEA6 (MAGE family member A6)
- ARHGDIB (Rho GDP dissociation inhibitor beta)
- PRDX2 (peroxiredoxin 2)
- SPP1 (secreted phosphoprotein 1)
- PHLDA1 (pleckstrin homology like domain family A member 1)
- MGP (matrix Gla protein)
- HSPA1A (heat shock protein family A (Hsp70) member 1A)
- CRABP2 (cellular retinoic acid binding protein 2)
- OPN3 (opsin 3)
- CORO1A (coronin 1A)
- RGS5 (regulator of G protein signaling 5)
- POSTN (periostin)
- LAPTM5 (lysosomal protein transmembrane 5)
- TOX3 (TOX high mobility group box family member 3)
- PRKCA (protein kinase C alpha)
- GCHFR (GTP cyclohydrolase I feedback regulator)
- LAGE3 (L antigen family member 3)
- APBB2 (amyloid beta precursor protein binding family B member 2)
- FBP1 (fructose-bisphosphatase 1)
- S100A10 (S100 calcium binding protein A10)
- PODXL (podocalyxin like)
- TBC1D9 (TBC1 domain family member 9)
- HLA-DPB1 (major histocompatibility complex, class II, DP beta 1)

Gene list: LJP005 SKBR3 24H-PF-477736-0.37
